VN1R2 knockdown 96h HT29
Homo sapiens, Enrichr library L1000 Kinase and GPCR Perturbations

Set type: genes differentially expressed after knockdown, knockout, mutation or overexpression of the named gene
Resource: https://clue.io/

Up-regulated or higher (300):
GSTT1, AFF2, CLEC1B, PDHB, HTR3B, TEX2, KRT83, EEF1A1, BMP3, ZFHX2, KRT17, GRIN1, NOL12, KCNMA1, MC5R, HLF, EAF2, PIPOX, SCN10A, ATP2B3, SETDB1, RPL28, GOLGA8A, UMPS, TUBB1,
NLE1, TGFBRAP1, MTSS2, BSN, LAMA4, TBL2, CCL16, RBKS, PILRB, ZNF282, CLOCK, KLF13, AQR, STAG3L4, COL11A2, SURF1, ADIPOQ, PAPOLA, PKN2, CRYGB, MTMR3, ARHGEF11, CLCN2, CTDP1, TBXT,
MTHFSD, RSPH6A, ACVR1, CSN3, PSG2, SUMO4, RPS10, ESRRB, RPS17, ZNF221, GLRX3, PSG9, TNIP2, ST6GALNAC2, NCKIPSD, PPP1R10, VAV3, EPS8L3, CCL27, SPRYD7, UBE2O, KAT6B, PRDM5, RPS8, LAS1L,
POLR3D, IQSEC3, MIER2, LOC100507619, IKZF4, WDR25, DRICH1, SIL1, TTLL5, LONRF3, DDX39A, ST13, BAP1, GPR45, DNAJC16, PRKAG2, FSTL4, DND1, C6, FBXL18, KIF5C, NR6A1, PDE1B, PIN1, BCKDHB,
IQCE, TIMM23, C1orf216, MAPKBP1, CDS1, BRCC3, EDN2, CELF3, USP6, SMCO4, RPL13, KCNJ10, TCP10L, LPO, SMYD3, PIK3C2B, RPL23A, CPNE7, PCDH1, TNK1, MMP25, PROZ, ETV6, TMBIM1, AGGF1,
HPCA, ALDOAP2, TIAM2, CXCR5, KRT35, DPF1, PIP5K1C, CABP5, SUGCT, SLC7A10, C10orf95, SFTPC, CFAP298, F2RL1, NXPH4, GIPR, DNAI1, SNPH, ARHGAP35, C8G, ATF5, PKP4, FOXH1, COBLL1, GRIK2,
KIR2DS2, PEX10, PDCD5, TMEM212, SDHAP1, HECW1, ERN2, ATG10, MAP1A, LOC100131825, FER1L4, FGF12, EFCAB6, PRPF3, PDAP1, KIF20B, C22orf46P, ALDH1L1, SGK2, TRAIP, BTNL3, TXLNG, PSG1, ERCC4, PPAN,
MMP19, DUS1L, ASCL3, KCNJ5, KIR3DL3, UNC5B, RPL7A, SPCS3, EIF3D, EML2, SHANK2, DNAAF1, GPR88, ENPP1, LIM2, PCSK6, MYC, KIR3DX1, MAST2, AGPAT2, NYX, HOXD11, TAAR5, LUZP4, TAS2R14,
LOC80054, ZC3H7B, FAM86C1P, KCNAB3, LIG3, EXOSC5, GPX4, PRKAA2, VAV1, KIR2DS5, GK, USE1, SPINT3, KPNA6, SLC38A10, KCNIP2, GPR176, FABP2, IQCK, IL18, SEC13, RUNX1, CRLF2, CHRNA2, FAM153A,
HAND2, PIGL, ITGAX, PEX11A, ONECUT1, FAXDC2, TUBBP5, AIFM1, CBR4, SLC25A28, E2F4, ADGRA3, RPS3, RPA2, USP21, USP29, DNPH1, GRIN2C, NCS1, SLC1A2, PSMD7, KIAA0509, NTM, MS4A5, KLF5,
CACNA1F, NUP214, KLK1, OPCML, NDUFS2, RBP4, ZNF580, CD101, CAMK2A, RNF122, DTWD1, TRIM15, ZFAND6, MCUR1, DEFB4A, EML3, METTL1, CASP10, LOC100505870, PPP1R26, AVPR1B, ANGEL1, GLI1, GNG7, BCL2L14,
OR3A3, SEMA7A, SRCAP, PARK7, LRRC23, RAB40B, AUH, WWP2, PDE7B, NEUROD4, PDE1C, ACR, ITIH3, NCSTN, TEX264, KAT8, IRS4, FLJ20712, TNR, ABCC6, KPLCE, PTPRT, TELO2, IL23A, WIZ

Down-regulated or lower (300):
ABCB7 ACTR6 ADAMTSL3 AGBL2 AGER AHI1 ANTXR1 ANXA6 AP1S2 AP4M1 AQP3 ARFGEF1 ARHGAP6 ARR3 ATAD2B ATP6AP1 ATP6V1B2 BAG4 BMP8A BMX C12orf43 C2CD5 C5orf22 CABP2 CAMK4
CAMTA1 CARS1 CCDC90B CCDC93 CCR10 CD300C CD3E CD72 CDC25B CDHR2 CDK4 CDON CELSR1 CERT1 CFAP46 CHFR CHIA CHMP4A CHPF CLCN4 CLN5 CPLANE1 CPPED1 CSNK1D CSTPP1
CUL2 CYP2A7P1 DCHS2 DDX49 DDX56 DENND1A DERA DMAC2 DOCK9 DOT1L DPP6 DPY19L1P1 DRD4 DYNLRB1 EFL1 ELMO2 ELP3 ELP5 ELP6 EPHB2 EPO ERBB2 ERP44 EZH2 FASLG
FASTKD2 FBXL4 FBXO42 FBXW10B FDPS FETUB FHL2 FRAT1 GALR2 GARS1 GCH1 GDF11 GDNF GHRH GIT2 GNAT3 GNG13 GORASP1 GPN2 GPR15 H3C3 HCN2 HDAC4 HERC4 HIVEP3
HLA-DRB4 HMGN2 HMGN5 HNRNPDL HNRNPH3 HOXD3 HS3ST3B1 HSF1 HSPA8 ICOSLG IFNA6 IKZF1 ITPKC JAM2 KBTBD4 KCNA3 KLF12 KLHL18 KRABD4 LARS1 LCK LHX1 LHX5 LIF LINC00328
LOC100129648 LOC100287590 LOC100294145 LOC100508797 LRFN3 LRIT1 LY6G6E MAK16 MAP7D1 MAT1A MAU2 ME1 MED17 MIOS MPDU1 MS4A6A MTMR14 MYH7B MYLK3 MYO10 MYO5A NDUFS3 NET1 NEUROG2 NFE2L2
NFKB1 NME7 NMT1 NOL10 NR2C1 NRG2 NTSR2 NUBP1 OPRM1 OR10C1 OR12D2 OR1F2P OR7E19P OTUD7B P2RY10 PACRG PARD3 PAX3 PCDHB12 PCDHGA11 PCP4 PDC PDE3A PDE6H PGAP6
PIGC PIK3CG PISD PLEKHB1 PLEKHH3 PLPP1 PMCH PMEL PNMA2 POU5F1P3 POU6F2 PPID PPM1A PPP1R12A PPP2CB PPP3CB PPP4R2 PRCP PRDM13 PRDM16 PRKAR2B PRPS1L1 PTCD3 PTGES3 PTPRCAP
PTPRJ PTTG1 PUF60 RAD51B RAG2 RASSF9 RFK RNF10 RNF103 RPAIN RPS13 RPS24 S1PR2 SACM1L SAMD4A SAP130 SARAF SBSPON SCRIB SIT1 SLC25A17 SLC5A6 SLC61A1 SLC66A3 SLC9A2
SMA4 SMARCC2 SMPD1 SNRPB2 SPAM1 SPECC1L SPHK2 ST8SIA2 STK4 STMN1 STX12 STX2 STX3 SYNE1 SYT17 TAF1B TAF2 TALDO1 TARS1 TBL1Y TBX19 TBX2 TFE3 TG TLR7
TMCC1 TMCO1 TMEM156 TMEM238L TNFAIP8 TNFRSF10C TOP2A TPH1 TRAV8-3 TRIM21 TRIM48 TRIM62 TRIM9 TRMO TRMT5 TRPC2 TSR2 TTLL3 TUBA1B TXNDC9 UBA7 UBE2D1 UBE2D3 UBE2I UEVLD
UQCRFS1 USH2A USP13 UTP18 VCX2 VPS13B VPS41 VSIG10 VSX1 WNT16 WSB2 XPO4 ZBTB1 ZFP37 ZFY ZMIZ2 ZNF202 ZNF205-AS1 ZNF43 ZNF432 ZNF451 ZNF460 ZNF549 ZNF696 ZSCAN12
